# FYN knockdown 96h HA1E

Organism: Homo sapiens
Source: Enrichr library L1000 Kinase and GPCR Perturbations
Set type: genes differentially expressed after knockdown, knockout, mutation or overexpression of the named gene
Resource: https://clue.io/

Up-regulated or higher (300):
RPS13, TAAR5, RIPOR2, RASGRF1, ADAM22, ZNF202, TPT1, ALDOC, KATNBL1, L3MBTL1, MCF2L-AS1, ELP6, LHCGR, CSPP1, TCF12, CPNE6, ADAM10, PDCD6, RPL34, APPBP2, NPFF, GTPBP1, ZNF292, ZNF263, IPO8,
SUZ12, DNAJC16, OPRK1, TUT4, NIPBL, UBR4, RPS3A, ERC2-IT1, TP73, TACR1, BFAR, ASIC2, SNORA21, TRBC2, OGT, MLLT10, WDR83OS, HCG4B, MOGS, MKRN7P, RPL39, CEP97, SLC28A1, PRKD1, TRAF2,
CDK5R1, SH2D3C, DLX6, POU2F2, RPS10, NCOA2, BAZ2A, RPL7, KCND1, ZZZ3, SETD2, WBP1L, PKN2, MATN1, GP6, METTL4, DOCK6, DCAF13, ATXN3, FSTL4, CDKN2D, DCAKD, MAG, MAP3K10, CHTOP,
RPS23, PCK2, RNF41, CCDC33, RNF8, RGS7, OTUD4, SETX, H4C1, FETUB, HDGF, TBX10, COLEC10, ARL4D, ZNF518A, GPR75, SLC35E2A, DCAF4, MEPE, KDM8, ZNF480, RPLP0, AMPD3, TNNT2, PRPF38B,
SLCO1A2, UBXN1, FOXN2, CHRNA10, CCDC30, CRYGC, LCMT2, EPHB1, CD22, BTK, LARP7, SCRN1, TBL1Y, RYR2, ZNF322P1, NRF1, AQR, RPL9, PRKCG, DLGAP2, PRDM2, OR3A3, CDH15, KLK14, MAU2,
CCNT2, RPS28, LILRP2, CEACAM21, RAPGEF3, LINC00597, INSRR, ATP6V1G2, MTMR8, PRKAR1B, ELOA, SETDB1, GRIP1, CDK13, GTPBP4, TSG101, TP53BP1, TCL6, LHX3, DRICH1, MBTD1, SLITRK2, RPL30, KMT5B, NAT10,
KAT6A, KCNQ1DN, CRX, DNAH6, THRA, PRDM9, SLC24A1, RPL13, MYRF, RPS29, NACA, CEACAM3, KRT38, RPL27, TET3, ZNF33B, FRMD4B, GUCY1A2, ROS1, NTSR2, RPS19, TJP1, YES1, RPL5, RERGL,
IFNA7, TM2D1, LARP4B, OMG, GPR143, TIAL1, H4C7, INHBE, ZNF132, IL17B, CCDC186, CNOT6, TAPT1, ANGEL1, ETV1, KBTBD2, DCAF7, PKDREJ, MAL, NGLY1, NMT1, DDX42, RGS3, RHO, RPL21,
LPAL2, UBFD1, TPP2, CLEC4M, SMC1A, LAT2, ZNF510, KIAA1654, OTOF, GON4L, ANKRD6, DYRK1B, TRIM23, THSD4, CHRNG, WDR55, MTHFR, BMP6, PLA2G2E, CRYBB1, C8orf44, MYH7B, RMND5A, ZNF408, MED13,
KHDRBS2, NPAT, PPRC1, GNAI3, GPR32, SRD5A2, TTLL5, POU3F4, ST8SIA2, GPR22, CEBPZ, EMSY, GRIK4, SUZ12P1, RPS4X, MBD4, AKAP10, IL23A, B4GALT7, CHAD, NUDT7, C2orf42, RANBP17, PCDH11X, NCOR1,
MAPK7, SYF2, LOC100507619, ZC3H14, RREB1, ZSCAN12, GABRA4, WDR5B, CDON, FAM106A, GNL3L, GOSR1, RPS27A, ULBP1, RLF, SERPINA10, TNKS2, SHANK1, HTR1A, ZNF556, MRM1, FGF23, ZNF177, WNT2B, IFNA4,
RSBN1, CDKN2A-AS1, IL36R, COPA, TMEM39A, FGD2, ENTREP2, NOX5, SOAT2, CHRND, EPN2, ROBO4, TBCD, PKNOX2, OSBPL10, NTF3, RPL37, HACL2, PHF3, PDCD11, RPS27, KMT2D, MIER2, LDLRAD4, PFN1

Down-regulated or lower (300):
ABCB11 ABCD2 ACADS ACADVL ACTL7B ACTR5 ADAM12 ADAM20 ADAM5 AGFG2 AKAP4 AKIP1 ALS2CL AMACR AMOT ANKRD40 APOOL ATP5F1D ATP6V0A2 AZGP1P1 BBS7 BCAP29 BHMT2 BIN2 BLVRA
C12orf43 C14ORF56 C16orf95 C1orf35 C6orf47 CABP5 CAPN11 CCIN CCN1 CCNB1 CDKAL1 CDKL2 CELF3 CENPO CEP112 CHRD CHST8 CIZ1 CLN6 CLPTM1 CNGB3 CSRP1 CT62 CYP7B1 DAPK3
DCAF17 DDX19A DDX28 DEF6 DENND4C DEPDC5 DHRS12 DKKL1 DNAAF8 DNAH2 DNAJA3 DNAJC4 DOCK5 DOK2 DRD3 DTNB DYNC2LI1 EFNA4 ELAC1 EML2 ERCC2 ERICH1 ESS2 EXOG FAM110D
FAM149B1 FAM66D FAM76A FARS2 FBXL8 FBXO24 FHIP2B FIRRM FLJ13224 FLOT1 FOXE3 FRAS1 FXN FZR1 GABARAP GAL3ST4 GALR1 GALR3 GEMIN6 GNRH2 GOLGA2P5 GPR135 GPR50 GPS1 GPS2
GPT GRIN2C GRIP2 GRK4 GSK3A GTF3C5 GUCA1B GUK1 H6PD HABP4 HAND1 HAND2 HCG26 HCRT HEMK2 HERC3 HFE HOXA2 HOXC11 IFNA6 IFNAR2 IFT54 IGH IGHG1 IL11RA
INF2 INPP5J IQCK IRF3 IRS4 ITGAL IVD IZUMO4 JPH2 KCNA2 KDM4D KIF22 KLHL22 KLHL7 KRT19P2 KRT75 KRTAP1-3 KRTAP2-4 LEPR LIME1 LINC01711 LLGL1 LMX1B LOC100129648 LOC646934
LOXL3 LPCAT3 LRIT1 LTB4R LY9 MADCAM1 MAP7D3 MAPK11 MCM3AP MED25 METTL5 MIS18A MMP17 MMP27 MOS MPIG6B MPPE1 MR1 MRAS MRPL19 MRPS15 MRPS18A MRPS31 MRTFA MSH6
MUC8 MVK MYCNOS MYO1F NAGA NCLN NENF NEUROG1 NF2 NFKBIB NOL10 NOS1 NPY2R NR2F6 NRG1 NSFL1C OAZ3 OCLM OR12D2 OR2B6 OR7C1 OR7C2 OTUD7B PAFAH1B2 PAX3
PAX7 PCSK7 PCYT1B PDHA1 PDLIM4 PDLIM7 PEX13 PGM5 PGPEP1 PGRMC1 PHF7 PHLDB1 PIAS2 PKLR PLCB2 PLEKHH3 PLSCR3 PLXDC1 POLR2D POLR3F PPIG PPIL2 PPP5C PPP6R2 PRIM2
PRKACG PRM1 PRO2012 PRRC2A PSORS1C1 PVT1 PYGL RAB3IL1 RBMS2 REG1CP RHBDD3 RNF185 RNPEPL1 RRAGA RUNX1 RUNX2 RXFP3 SEMA4F SENP3 SFT2D2 SH3BP1 SIRT6 SLC12A4 SLC22A14 SLC49A3
SLC6A2 SLC7A4 SMG6 SMO SNTB2 SP2 SPN SPTBN4 SRF SSTR1 STAM2 STARD3 STAT4 STK11 STX4 SYMPK TAB1 TAGLN TBCCD1 TCF20 TCP11 TCP11L1 TEX28 TIMM17A TJAP1
TMCO1 TNK1 TRAV8-3 TRGV5 TRMT9B TTC12 TTC21B TTC38 TTPA UBE2G2 UBQLN3 VCL VDR VIM VPS53 ZCWPW1 ZFR2 ZIC4 ZNF174 ZNF205-AS1 ZNF219 ZNF35 ZNF576 ZNRF4 ZSCAN5A
